# Adenine_NCI-H2030

Organism: Homo sapiens
Source: Harmonizome dataset Tahoe Therapeutics Tahoe 100M Perturbation Atlas
Set type: drug perturbation
Association: gene-drug perturbation associations by differential expression of gene following drug perturbation
Measurement: gene expression by RNA-seq

Adenine perturbation in NCI-H2030 cell line (Tahoe Therapeutics)

Increased expression (100):
PM20D1, PDE4D, SMOC1, FTH1, TBC1D8, KYNU, CMIP, HIVEP2, DOCK5, WWOX, UBASH3B, SIPA1L1, POTEF, BRD2, FAM107B, MKLN1, GBE1, ELL2, PHLDB2, CYP24A1, DOCK4, EEF1A1, PDE10A, FLNA, MSN,
LAMA5, UBR5, TPM3, INTS6, MYH9, ARHGAP26, MACF1, EEF2, PTP4A1, GALNT2, SLC38A2, ASPH, ZSWIM6, ERRFI1, ATXN1, BMP6, ITGB1, EIF4A3, NTN4, CEMIP, ATF6, PABPC1, ACTN1, FHIT, LPP,
PLEC, PDLIM5, PRELID2, PITPNC1, COPA, PSEN1, HNRNPA2B1, WDR59, NNMT, EIF5, SEMA3C, PPP3CA, TLN1, SEPTIN9, SVIL, EP300, AHR, DSCAM, SRRM2, RPL3, MAML3, MBD5, PLS3, KTN1, NCOR2,
TRAPPC9, NRG1, YLPM1, PMEPA1, UBAP2L, PRKN, DIP2C, RPTOR, ARID1B, NR4A2, NR3C1, MCL1, UTRN, IGF1R, PTPRJ, EPAS1, PRRC2A, FAT1, MTHFD2L, PCBP2, RALGAPB, CRIM1, VEGFC, EIF4G1, EIF4G2

Decreased expression (100):
MT2A, ROBO2, HSPA5, ERO1A, HSP90B1, GAPDH, TM4SF1, VIM, TMSB10, IER3, TXNRD1, TPT1, CAVIN1, EIF1, TFPI2, PTMA, YWHAZ, FTL, NAV3, PYGL, TOP2A, ARHGEF28, AK1, RAB1A, ZMYND8,
RPS21, ITGA2, ALCAM, TRIO, S100A6, RPS27A, FGD6, CANX, DGKD, RPL36, COXFA4L3, RPL23, SNX14, SEMA3A, RPL31, S100A10, AHNAK, CFDP1, SLC2A3, RPS6, HDAC9, AP3B1, SERPINE2, BZW1, RPS19,
SRGAP1, GLG1, RBM39, P4HA1, DCBLD2, SYNE2, NPC1, SHTN1, ABI2, RPL35A, CAPZA1, APP, RPL37, RPS8, RPS27, RPS29, SMURF2, KPNB1, CALM2, CXCL8, FLNB, KCNMA1, RGS20, NUMB, IWS1,
MAP3K2, NEMF, RPLP0, HIBADH, NOP58, PFDN2, GOLGA4, ITSN1, MATR3, CFLAR, MYL12B, RPS25, ARL6IP1, MARK3, SEPTIN10, PDIA3, RPL26, ETS1, KDM3A, AP2B1, CSNK1A1, RPL4, TLK1, RAD21, RSF1
